Organism: Homo sapiens
Source: Enrichr library LINCS L1000 Chem Pert
Set type: genes differentially expressed after treatment with a drug or compound
Resource: https://clue.io/

Up-regulated or higher (78):
CASP1 HLA-DMA TMEM63A ADAM12 OGT BAHCC1 ADRA1A CASP6 ADAP1 HCG4B P4HA2 ACTL7A INVS ITGA2B TAF1A IMPG1 CMC2 ME2 B3GALT2 BHLHE40 KRT4 SGF29 CHST3 RAD50 FGA
OTOF PRPF18 CCHCR1 CDC40 CCND2 MIS18A CEP104 ZNF821 FAM234B EMC7 FAM120A EI24 SYNRG LMO4 SLC14A2 ZNF148 FGF5 BTF3P11 HDAC6 PAX8 OR1D2 CLCNKB OSM KIF5C AK2
AHCYL2 KNL1 CA4 TJAP1 BCR ATAD2 BBIP1 CAV2 CLDN7 NUBP2 ABHD2 DTNB ALX3 TMEM255A DKFZP434A062 BAZ2A NR0B2 ATP6V1E1 CLTB CRLF2 PPP2R5D CTRB2 EIF4E2 WASHC3 UBE2C
DLEC1 ATP5PD ATP6V0C

Down-regulated or lower (126):
- AASS (aminoadipate-semialdehyde synthase)
- ABCE1 (ATP binding cassette subfamily E member 1)
- ACADL (acyl-CoA dehydrogenase long chain)
- ACTB (actin beta)
- ACTG1 (actin gamma 1)
- AGXT (alanine--glyoxylate aminotransferase)
- AKT1 (AKT serine/threonine kinase 1)
- ANXA3 (annexin A3)
- ARID5B (AT-rich interaction domain 5B)
- ARPP19 (cAMP regulated phosphoprotein 19)
- ATF4 (activating transcription factor 4)
- AVIL (advillin)
- BTBD7 (BTB domain containing 7)
- C11orf71 (chromosome 11 open reading frame 71)
- C14orf93 (chromosome 14 open reading frame 93)
- C19orf53 (chromosome 19 open reading frame 53)
- CALCRL (calcitonin receptor like receptor)
- CALM1 (calmodulin 1)
- CALML3 (calmodulin like 3)
- CCDC59 (coiled-coil domain containing 59)
- CCDC91 (coiled-coil domain containing 91)
- CCL18 (C-C motif chemokine ligand 18)
- CD164 (CD164 molecule)
- CD58 (CD58 molecule)
- CD7 (CD7 molecule)
- CDKL3 (cyclin dependent kinase like 3)
- CDKN2D (cyclin dependent kinase inhibitor 2D)
- CES3 (carboxylesterase 3)
- CHRNA5 (cholinergic receptor nicotinic alpha 5 subunit)
- CIAPIN1 (cytokine induced apoptosis inhibitor 1)
- COCH (cochlin)
- COL10A1 (collagen type X alpha 1 chain)
- COMT (catechol-O-methyltransferase)
- COQ8A (coenzyme Q8A)
- COX7A2 (cytochrome c oxidase subunit 7A2)
- CRB1 (crumbs cell polarity complex component 1)
- CREB1 (cAMP responsive element binding protein 1)
- CRISP3 (cysteine rich secretory protein 3)
- CSGALNACT2 (chondroitin sulfate N-acetylgalactosaminyltransferase 2)
- CTDP1 (CTD phosphatase 1)
- CTRL (chymotrypsin like)
- CXXC1 (CXXC finger protein 1)
- DCAF11 (DDB1 and CUL4 associated factor 11)
- DECR1 (2,4-dienoyl-CoA reductase 1)
- DHRS12 (dehydrogenase/reductase 12)
- DHX9 (DExH-box helicase 9)
- DNAJC9 (DnaJ heat shock protein family (Hsp40) member C9)
- DUSP3 (dual specificity phosphatase 3)
- ELAVL4 (ELAV like RNA binding protein 4)
- EYA2 (EYA transcriptional coactivator and phosphatase 2)
- FAIM (Fas apoptotic inhibitory molecule)
- FLII (FLII actin remodeling protein)
- FMO2 (flavin containing dimethylaniline monoxygenase 2)
- FNDC4 (fibronectin type III domain containing 4)
- GADD45B (growth arrest and DNA damage inducible beta)
- GAPDH (glyceraldehyde-3-phosphate dehydrogenase)
- GGA2 (golgi associated, gamma adaptin ear containing, ARF binding protein 2)
- GNA11 (G protein subunit alpha 11)
- GPLD1 (glycosylphosphatidylinositol specific phospholipase D1)
- GRIK1 (glutamate ionotropic receptor kainate type subunit 1)
- GRM1 (glutamate metabotropic receptor 1)
- GRM4 (glutamate metabotropic receptor 4)
- HBS1L (HBS1 like translational GTPase)
- ID4 (inhibitor of DNA binding 4)
- IGFBP1 (insulin like growth factor binding protein 1)
- IGFBP2 (insulin like growth factor binding protein 2)
- IL17RC (interleukin 17 receptor C)
- IL22RA1 (interleukin 22 receptor subunit alpha 1)
- IQGAP1 (IQ motif containing GTPase activating protein 1)
- ITGB5 (integrin subunit beta 5)
- ITGB6 (integrin subunit beta 6)
- JMJD7 (jumonji domain containing 7)
- KDM3A (lysine demethylase 3A)
- KLHL20 (kelch like family member 20)
- LSR (lipolysis stimulated lipoprotein receptor)
- MAPKAPK2 (MAPK activated protein kinase 2)
- MOG (myelin oligodendrocyte glycoprotein)
- MYL9 (myosin light chain 9)
- MYO10 (myosin X)
- NAV2 (neuron navigator 2)
- NENF (neudesin neurotrophic factor)
- NFIB (nuclear factor I B)
- NFKBIE (NFKB inhibitor epsilon)
- NIBAN1 (niban apoptosis regulator 1)
- NOTCH1 (notch receptor 1)
- NPHP4 (nephrocystin 4)
- NPR2 (natriuretic peptide receptor 2)
- NR3C1 (nuclear receptor subfamily 3 group C member 1)
- NR4A2 (nuclear receptor subfamily 4 group A member 2)
- NRIP3 (nuclear receptor interacting protein 3)
- NUS1P3 (NUS1 pseudogene 3)
- ODAD2 (outer dynein arm docking complex subunit 2)
- P2RY13 (purinergic receptor P2Y13)
- PDIA6 (protein disulfide isomerase family A member 6)
- PGGHG (protein-glucosylgalactosylhydroxylysine glucosidase)
- PHC1 (polyhomeotic homolog 1)
- PPFIBP2 (PPFIB scaffold protein 2)
- PPIA (peptidylprolyl isomerase A)
- PPP6R1 (protein phosphatase 6 regulatory subunit 1)
- PRCP (prolylcarboxypeptidase)
- PRDM2 (PR/SET domain 2)
- PSMD9 (proteasome 26S subunit, non-ATPase 9)
- PTMA (prothymosin alpha)
- PYY (peptide YY)
- RADX (RPA1 related single stranded DNA binding protein, X-linked)
- RECK (reversion inducing cysteine rich protein with kazal motifs)
- RHOV (ras homolog family member V)
- RNASET2 (ribonuclease T2)
- RPA1 (replication protein A1)
- RPAP1 (RNA polymerase II associated protein 1)
- RPL39L (ribosomal protein L39 like)
- SHB (SH2 domain containing adaptor protein B)
- SMC4 (structural maintenance of chromosomes 4)
- SPAG7 (sperm associated antigen 7)
- STAMBP (STAM binding protein)
- STIMATE (STIM activating enhancer)
- TCERG1 (transcription elongation regulator 1)
- TGFBR2 (transforming growth factor beta receptor 2)
- TIPARP (TCDD inducible poly(ADP-ribose) polymerase)
- TM9SF3 (transmembrane 9 superfamily member 3)
- TP53BP1 (tumor protein p53 binding protein 1)
- WASF3 (WASP family member 3)
- WIPI1 (WD repeat domain, phosphoinositide interacting 1)
- XBP1 (X-box binding protein 1)
- YBX3 (Y-box binding protein 3)
- ZNF10 (zinc finger protein 10)

Gene list: CPC004 HA1E 24H-oxibendazole-10.0
